Targeting Jnk Expands Hematopoietic GSE114524 1
Homo sapiens, Enrichr library RNAseq Automatic GEO Signatures Human

Study: GSE114524
Set type: genes differentially expressed between conditions of a GEO RNA-seq study

Up-regulated or higher (250):
TFRC, PARD3B, IGLL1, NRARP, HDC, GATM, CAST, GRIP1, FLNC, TMEM158, EEF1A2, GP5, TERT, MAOB, PCSK9, GALNT14, PKP4, HMGA2, TRAF5, COL2A1, CALD1, VEGFA, ISCA1, PRSS50, TRIM6,
PARP1, SETD7, SLC35B4, LYAR, CNN1, TSLIG3A, KCNMB1, DOCK1, CABLES1, KALRN, GDF15, PTGDR, HLF, MMP15, AEBP1, ABCG1, CDHR1, KIF26B, PBX1, ANKRD45, SLITRK5, APLP1, GABRA1, MAGI1, MMP1,
CRIM1, GABRB2, SH3PXD2B, DDAH1, PLXNC1, RDH10, MYLIP, WNT5B, DDX21, TIMM8A, LAMB1, CELSR3, IGFBP5, AC090094.1, TEAD4, PRUNE2, COL6A3, GRIK3, STEAP3, PALM2AKAP2, PHLDA3, ARMCX1, LOXL3, FRZB, PROM1,
CLGN, SEC14L2, FAM194C, FHL1, SLC16A9, EPOP, PCDH9, MACROH2A2, ABCA3, KCNE1, NRXN2, CD34, MEST, ARHGAP21, PITPNC1, EGFL6, ACTG2, GNPNAT1, KIF3A, TSR1, PTCH1, LDLRAD3, FKBP4, TGM5, PDLIM7,
ENAH, FZD4, MYO5C, ANKRD30BL, PAWR, TUBB4A, FJX1, DNAJC6, COCH, KCNS3, ME1, SLC39A14, RBPMS2, PLEC, PKP2, SOS1, CA2, LOC102723475, TNFRSF8, RCAN1, SIPA1L1, CEP170B, CTR9, ALDH1A1, PRKG2,
NECTIN1, DZIP1, SEMA3C, KIRREL1, GOLM1, AFAP1L1, DNTT, FSTL1, DDI2, ARHGEF10, COL5A1, COTL1, HSPH1, GBGT1, DHRS9, CHRM2, NLRC5, PLXNA1, WNT5A, EPB41L2, VWF, CACNA2D3, PRICKLE1, EPPK1, STARD9,
ABCE1, GATA5, SLC30A5, NID2, CBLL1, TRBC2, SUGCT, TMEM150C, IRAG1, SLC41A1, NOLC1, CNTNAP4, PTH1R, AIF1L, PTGDS, ASPNAT, F2RL2, ANGPT2, GABRQ, TEAD2, FKBP10, SPIRE1, PDLIM5, NOG, PTPRS,
FREM1, TRIB2, PLS3, CMKLR1, MYL9, DENND2C, RIOX2, FAM178B, VEPH1, LRRC20, TSPAN2, AMMECR1, EPHB4, ZNRF3, NEO1, WWC2, SPSB4, STUM, C3orf80, GALNT5, BHLHE40, LYRM7, ADAMTS1, TIMP3, TMEM135,
FAM43B, CCN1, MGLL, UCHL1, NR5A2, MS4A2, MACC1, PDGFB, DGKI, TAFA5, CRHBP, TPM2, CDYL2, CNN3, TYRO3, ARHGEF4, SLC16A1, CDH1, CCNJ, MAP1B, PGAP4, PLPP3, NES, PODXL, PMP22,
CAD, LDB3, RRN3, NEFH, ABCA1, MDK, KAZN, HES4, TACC2, FOXJ1, CNNM1, CDKN1A, LPCAT1, APOE, FGD5, NCKAP1, TNFRSF21, CSF1, MMP16, PLCG1, EPAS1, PLEKHA7, CALN1, RAB11FIP5, CTXN1

Down-regulated or lower (250):
ABHD17A, ABHD8, ABI3, ABTB1, ACY3, ADA2, ADORA2A, AIF1, ALDOC, ALOX5AP, ANKRD13D, ANXA1, ANXA2, APBB1IP, APOBR, AQP10, ARHGAP27, ARHGEF10L, ARHGEF40, ARL11, ASNS, AZU1, BAIAP2L2, BBC3, BCL3,
BMF, BPI, CASP1, CCDC71L, CCDC88B, CCL5, CCR1, CCR2, CCR4, CD101, CD180, CD1C, CD300LF, CD36, CD4, CD48, CD68, CD74, CD86, CD96, CDH23, CDIP1, CDKN1C, CDKN2D, CEBPA,
CEBPB, CEBPD, CEBPE, CES1, CFD, CFP, CHST12, CILP2, CLEC10A, CLIP2, CREB3L1, CSF1R, CSRNP1, CST3, CTC-435M10.3, CTD-2192J16.22, CTSG, CTSH, CTSS, CTSZ, CXCR2P1, CYB5R3, CYBB, CYTH4, CYTL1,
DCANP1, DDIT4, DEFA1, DEFA3, DEFA4, DOK2, EEPD1, EGLN3, ELANE, F8A2, FAM107B, FAM110A, FCN1, FGD2, FGL2, FGR, FMNL1, FOS, FPR1, GAS2L1, GGT1, GNG7, GP1BB, GPR35, GRN,
H1-0, H1-10, HCK, HLA-DMB, HLA-DPA1, HLA-DPB1, HLA-DQB1, HLA-DRA, HLA-DRB1, HLA-DRB3, HLA-DRB5, HPCAL1, IFI30, IFI44L, IFI6, IL10RA, IL13RA1, IL17RA, IL1RN, IL21R, INAFM1, IPCEF1, IRF7, IRF9, ITGAL,
ITGB2, ITGB7, JAML, JUN, JUNB, JUND, KCNQ4, LGALS1, LGALS12, LILRA2, LIPH, LPXN, LRCH4, LRRC25, LSP1, LSS, LY86, LYZ, MARCHF2, MFSD1, MMP25, MNDA, MOB3C, MPO, MPZL3,
MS4A3, MS4A6A, MSANTD3-TMEFF1, MSC, MVD, MVP, MX1, MXD3, MYCL, MYO1F, MYO1G, NAPSB, NCF2, NFAM1, NFATC4, NKG7, OAS1, OAS2, OSBP2, OSCAR, PADI2, PCK2, PDE2A, PGM1, PIM1,
PIM2, PLA2G6, PLCH1, PLD4, PPP1R18, PRAM1, PRTN3, PSAT1, PSRC1, PSTPIP1, PTAFR, PTCRA, PTGDR2, PTGIR, PWWP2B, R3HDM4, RAB37, RAC2, RASGRP4, RELT, RETN, RNASET2, RP11-146B14.1, S100A12, S100A8,
S100A9, SAMHD1, SEL1L3, SEMA4A, SERPINA1, SERPINB10, SERPINE1, SERTAD3, SH2D3C, SH3BP1, SIGLEC1, SIRPB1, SLC15A3, SLC25A1, SLC37A2, SLC7A11, SMIM3, SMOX, SNX20, SPI1, SRGN, ST14, SULF2, SV2A, SYTL1,
TENT5C, TFEB, TM7SF2, TMEM91, TNFRSF11A, TNFRSF1B, TOLLIP, TPSAB1, TPSB2, TSPAN33, TUBA1A, TUBAL3, TXNIP, TYMP, TYROBP, UBASH3A, UNC93B1, UPK1A, VCAN, VNN1, VSIR, WBP2, YPEL3, ZBTB7B, ZNF185
